Organism: Homo sapiens
Source: CM4AI KOLF21J CRISPRi Gene Perturbation Atlas, Harmonizome

Up-regulated genes (259):
GJA3, PGBDF, FGF16, PIH1D2, PNMA6F, SBSN, SGCG, BMP3, TXLNB, SLC26A9, TMEM60, HSPA1L, TBPL2, MYPN, TECPR1, MKRN3, ANAPC5, TTC9B, MAD2L1, TRPM2, RHAG, P2RX7, GALNT12, DQX1, B3GALT1,
CFAP141, KPNA7, FBXW11, ALX3, MYL10, SPEM1, P2RY6, PTPRH, PCDHGB5, CD177, DDX5, GREM1, YY2, MPP3, CYP4B1, GNB5, OR52N5, ZIK1, FAM9B, ZNF560, LILRB3, UTP18, DUSP3, KMO, ACTL10,
OSGIN1, ERC2, PCDHGB2, SSX3, ZBED5, PRDM16, DMTN, SLC25A41, CFAP99, ANKRD55, PPP1R3C, RPS4X, TM4SF1, VSIR, GAL3ST2, CPA3, TMEM214, FOXD1, CA9, BHLHA9, SLC27A1, PCDHB10, BICD1, CPN2, TMPRSS7,
OR2L8, LRRCC1, SLC15A5, UBR1, LY6L, LDHB, DNAJB13, ABCA13, ATG16L2, PDE5A, ALG10B, FNDC9, ZC3H12D, SHOX, CXCR4, PGAP1, PEX13, ODAPH, ADRB3, DSG3, DRC7, MAMDC4, TAS2R19, YRDC, ANGPTL3,
CSF3R, PANO1, PHF10, ZNF536, NR5A1, RC3H2, AMER2, SYT5, HIGD2B, EIF2AK4, OR52E5, C22orf31, SLC6A17, C16orf86, TLR2, SLC1A5, TCOF1, KLF5, TRAPPC14, COL4A4, ANKS4B, NIM1K, IGFL2, PARP3, RPL41,
EPCIP, IL4I1, LY96, VAPA, TMEM259, SEPTIN3, GSTT2B, MBLAC1, PSMA1, SIGLECL1, MMP28, DCAF4L1, OR8J1, SLC22A24, IFIT1B, TRPV6, PLA2G12B, PCDHGA12, IHO1, CRH, ALKBH1, KNG1, IL5RA, PF4V1, KIF2B,
HHAT, NUS1, COPA, BIN2, C2CD4B, GPR142, SMCP, TAF9B, IPO13, CCM2, ITGA10, ERFE, DKK1, PIH1D1, ARMCX6, GFI1B, TSPAN16, GDF10, SKA1, RNASE10, PLIN4, PLSCR1, NDP, RTP1, CD33,
ITGB3, IL19, RGPD4, SPDYC, RNF17, ISLR2, GPR132, ZNF799, ACP7, VWCE, MRPL53, GATA1, CLEC19A, PRIMA1, LTB, PLGLB2, PCCB, H2BC6, C1orf122, IL36R, ACE2, SIRT7, POPDC2, REPS1, CPLX3,
DDA1, NEIL1, ASIC4, FLACC1, ANKRD63, FGFBP2, GRAPL, CCDC27, LOX, UROC1, MTG2, SLC6A18, SNAPC2, PROC, C2CD4A, SPEGNB, OR14A16, ATG9B, DUOX2, FOXC1, CHIT1, ADORA3, MFRP, UTRN, NPFF,
CGB7, CLPX, GALP, ITGAL, ANGPTL8, C10orf90, KLHL35, SPIN3, AJM1, HSD3B7, PCDHGA3, OR1A1, CFHR5, TGM7, KCNC2, CCDC89, KIF18A, MEP1B, HTR3E, C17orf113, ZFYVE19, MOG, GATAD1, ZNF25, MSMB,
FCER2, RASL10A, DRD3, PRRX1, HNF1A, CALHM5, CCR4, H1-8, NAB1

Silenced gene: CCDC127
